PIK3R3
Homo sapiens, Enrichr library LINCS L1000 CRISPR KO Consensus Sigs

Set type: genes differentially expressed after knockdown, knockout, mutation or overexpression of the named gene
Resource: https://maayanlab.cloud/sigcom-lincs/#/Download

Up-regulated or higher (248):
ABLIM1, ADAP1, ADGRG2, AEBP1, AK4, ALOX5AP, ANOS1, ANXA6, APOC2, AQP3, ARHGAP12, ARHGEF3, ASPH, ATP2B1, AXIN1, B4GALT4, BASP1, C3, CAMK2N1, CAPN2, CASP10, CAST, CCL5, CCN2, CCR7,
CD27, CD79B, CD99, CDH11, CDH2, CEACAM5, CEACAM6, CEMIP, CFD, CHAC1, CHL1, CHST1, CLDN15, CLEC11A, CLEC2D, CLIP3, CLU, CNR1, COG2, COL10A1, COL11A1, COL1A1, COL3A1, COL5A2, COMP,
CPB1, CPS1, CRIP1, CST1, CX3CR1, CXADR, CXCR4, DAAM1, DACH1, DCPH1, DENND2D, DHRS2, DKK2, DKK3, DLK1, DMAC2L, DMTF1, DNAJA3, DNAJC12, DNAJC6, DSP, DUSP5, EDF1, EFNB3, EIF1AY,
ELANE, ELF1, ELOB, ELP1, EMX2, EPN2, ESR1, F13A1, FABP4, FAM169A, FAP, FCMR, FERMT1, FGF9, FGFR1, FKBP11, FKBP14, FZD10, FZD7, GAD1, GADD45B, GAS1, GLRB, GNLY, GPC3,
GPM6A, GREM1, GSS, GSTK1, GZMM, HACD3, HDDC2, HEPH, HLA-C, HLA-F, HLA-G, HOPX, HSF2, ID2, ID4, IDI1, IER5, IFITM1, IFITM2, INSIG2, IRS2, ISG20, ITK, ITM2C, KBTBD11,
KCTD3, KDM5D, KLHL9, KLK8, KRT17, KRT8, LASP1, LBH, LLGL2, LPAR1, LPCAT1, LRP4, LRRC15, LYPD1, LYVE1, MARCKS, MAST2, MAST4, MCL1, MEIS1, MELK, MGST3, MKNK1, MMP11, MRPS28,
MS4A1, MSLN, MUC16, MXRA5, MYRF, NBEAL2, NCAM1, NDFIP1, NEDD9, NELL2, NHERF1, NKG7, NME1, NPAS2, NPTX2, NVL, OGFOD3, OXTR, PAQR4, PBX1, PDE4B, PDGFA, PDGFRA, PIH1D1, PIM1,
PINLYP, PITPNC1, PKP2, PLPPR1, PMP22, PPP2R5A, PSAP, PSPH, PTGDS, RAB11FIP2, RAB25, RAB29, RASGRP1, RGCC, RGS16, RHOB, RMND1, RNASE2, RNF43, RNPS1, RPS4Y1, RREB1, RRS1, RTN2, RUNX1,
S100A10, S100A8, S100A9, SAMD4A, SCAND1, SEC61G, SELENOP, SF3B5, SLC1A3, SLC2A3, SLC30A1, SLC39A14, SMARCA2, SNAP25, SNX11, SORBS2, SORL1, SPTAN1, SPTSSA, SRGN, SRPX2, ST3GAL1, ST6GALNAC5, STXBP2, SYBU,
TFF3, TGFBR3, THBS1, THBS2, TNFSF14, TNFSF4, TNS3, TOB1, TOX3, TRAF5, TRIM16, TSPAN8, TUBB6, VLDLR, VOPP1, VTN, WEE1, WNT5A, WT1, WWC1, ZDHHC11, ZHX2, ZNF140

Down-regulated or lower (247):
ABCA1, ABCG1, ACAA2, ACKR1, ACP5, ACSL3, ACSM3, ADA2, ADIRF, AGO3, AHNAK2, AKT3, ALDH2, AMPD3, ANGPT1, ANK3, ANO1, ANPEP, ANXA1, AOC1, AP1S2, APH1A, AQP1, ATF7IP, ATP2A3,
B4GALT6, BAG3, BAMBI, BEX3, BEX4, CA12, CA2, CALR, CAPN6, CAV1, CBX6, CCNB2, CCNF, CD177, CD1A, CD34, CD38, CD84, CDC20, CDK2AP1, CEACAM8, CENPE, CHI3L1, CHP1, CHPT1,
CHRM3, CHST2, CIT, CLEC10A, CLEC4A, CLEC7A, CLIC2, CNPY3, CPE, CPM, CRELD2, CRYAB, CSF2RB, CTSE, CTSZ, CUX1, CXCL10, CXCL13, CXCL14, CXCL3, CXCL9, CYB5R2, CYTL1, DCT, DDX10,
DDX39A, DEPTOR, DHDDS, DLC1, DLD, DNAJB6, DNASE1L3, DUSP6, EFNB2, EIF4G1, EIF5A, ELOVL5, ENG, EXOSC4, FABP5, FAM171A1, FAR2, FCER1A, FGL2, FKBP1B, FPR3, FUCA1, FUT1, FZD6, GABRP,
GAL, GALNT1, GAPDH, GAREM1, GATA2, GDPD3, GIMAP6, GNAS, GOT1, GPM6B, GPNMB, GPX3, GRAMD4, GUCY1A1, GULP1, GYG1, HEY1, HLA-DQA1, HOXB13, HOXC10, HPGD, HSPB8, ID1, ID3, IDE,
IGLL1, IGSF6, IL13RA2, IMPA2, ISL1, JCHAIN, JUP, KCTD12, KCTD5, KDELR3, KDR, KL, KLK11, KMO, KRT19, KRT5, LAMB1, LAMP3, LCN2, LEFTY1, LTF, MAGEA10, MAGEA11, MAGEA12, MAGEA3,
MAGEA4, MAGEA6, MAL, MAOA, MCTP1, MFAP3L, MGP, MLF1, MLF2, MLXIP, MMP8, MPP1, MT1E, MTF2, NAA15, NDRG1, NEFM, NID2, NMU, NPRL2, NPY, NRP1, ODC1, OTULINL, PACSIN2,
PEG10, PENK, PFN2, PI3, PKD2, PLA2G2A, PLA2G7, PLBD1, PLEKHM1, PLK1, PLPP1, PLXNB2, PNMA8A, POSTN, PRAME, PRKAR2B, PROM1, PSCA, PTGER3, PTHLH, RBM4, RBP4, RGS5, S100B, SCG5,
SCNN1A, SELE, SFRP1, SLC26A2, SLC27A3, SLC3A1, SLC6A12, SLC6A15, SLC7A7, SLCO4A1, SMAD1, SNCA, SNX7, SOD3, SRD5A1, SSBP2, STEAP3, SYNM, TCN1, TEK, TES, TFPI2, TGFA, TGFBI, THBD,
TIAM1, TMEM158, TMEM176A, TPD52L2, TPSAB1, TRPS1, TSC22D1, TTC39A, TWIST1, UCHL1, UCHL3, VAT1, VCAM1, VTCN1, VWF, WIPI1, YBX3, ZBTB18, ZC2HC1A, ZDHHC6, ZIC1, ZNF165
